BYSL
Homo sapiens, Harmonizome dataset CM4AI KOLF21J CRISPRi Gene Perturbation Atlas

bystin-like. Bystin is expressed as a 2-kb major transcript and a 3.6-kb minor transcript in SNG-M cells and in human trophoblastic teratocarcinoma HT-H cells. Protein binding assays determined that bystin binds directly to trophinin and tastin, and that binding is enhanced when cytokeratins 8 and 18 are present. Immunocytochemistry of HT-H cells showed that bystin colocalizes with trophinin, tastin, and the cytokeratins, suggesting that these molecules form a complex in trophectoderm cells at the time of implantation. Using immunohistochemistry it was determined that trophinin and bystin are found in the placenta from the sixth week of pregnancy. Both proteins were localized in the cytoplasm of the syncytiotrophoblast in the chorionic villi and in endometrial decidual cells at the uteroplacental interface. After week 10, the levels of trophinin, tastin, and bystin decreased and then disappeared from placental villi. [provided by RefSeq, Jul 2008] (NCBI Entrez Gene Database, 705)

Set type: gene perturbation
Association: gene-gene perturbation associations by differential expression of gene A following perturbation of gene B
Measurement: gene expression by RNA-seq

Increased expression (308):
CHADL, PAX6, BMP8A, COL16A1, OLFM3, FNDC7, GABRA2, SSTR5, ASPA, TNFSF13, GYPE, C19orf67, TGFB2, ZNF230, TRIM77, MTTP, CORT, FGF23, FGD2, TRMT61A, PI16, ADGRE1, CELF6, CD160, AZGP1,
IQCC, LIX1L, TINCR, OR2AG2, TMEM175, DCDC2, GCKR, SFTPD, GUCY2D, KISS1R, IKZF1, FAM181B, RTP1, GAD1, PLA2G15, PCDHGA12, CYSRT1, SOST, ALDH1A2, PSD4, FANCD2OS, ICAM5, ZNF394, MRC1, DENND6A,
PTGER2, PCDH9, RPL3L, HCST, FSCN3, CRX, CBY3, TMEM121, NPIPA7, LRRC61, NT5E, DAAM2, ADH4, CHD5, ANPEP, NECAB2, DNAAF19, SPRR2A, GRID1, TMPRSS7, PIRT, DOK2, XKR3, OCLN, IMPG2,
LAMA4, ABCA9, UBE2QL1, SLC60A1, ATP6V1G2, NPIPB6, SRGN, RHCE, TBC1D3I, C17orf114, INSYN1, H2AC7, H2BC13, STPG4, VXN, RNF227, PLAAT4, H2BC12, CRYZL2P-SEC16B, BTBD6, MT4, ZNF222, GPR82, STARD7, ARHGAP15,
ACOT4, ACOT6, TMEM229A, LBHD1, MICAL2, SMPDL3A, NTRK1, GPR75, CCDC110, UPK3A, IL4I1, ABCC3, CD274, AGTR1, PCDHB15, TSGA10IP, VCX3B, GTSF1, SPDYE17, PIWIL2, SLC12A5, PLEKHD1, RUNX3, GHRHR, OR2A14,
ICOSLG, SP140, ACTA1, OR8D4, PEX12, EGFLAM, AMIGO2, CLEC4D, CYS1, MAGEE1, DRD2, DRD4, PCDHGA1, PCDHGA8, RRH, ISL1, IL18, CDK20, SLC22A24, ANKS4B, DENND1C, PAGE4, CD52, CD53, EFCAB9,
GPR12, SV2C, RSPH10B2, C11orf91, HHATL, SLC9B1, CCDC74B, ANKRD65, HOGA1, LCN2, GOLGA6B, PLET1, KCNF1, P2RX3, LRRK2, ANKDD1B, NOTCH4, GFY, NAT1, NAT2, ERVV-2, DAGLA, PLA2G2A, ABI3, TTC22,
TEX29, PSMB9, EIF4E1B, UPK1A, LOXHD1, RIBC2, CDH26, PROK2, FSHR, FANK1, ITGA11, MESP1, RWDD2A, EPHA3, RASL11A, NRP1, B4GALNT1, KLHDC8A, DLX3, MYO15A, TMEM31, UFSP1, PPP1R14C, TRPM1, CELA2B,
CEACAM19, CLCNKA, MSANTD1, ZNF319, NOS3, MFSD6L, GABRD, ZNF534, WBP2NL, PPP1R3C, ZNF214, ZXDA, AMDHD1, ANKRD33, GH1, AZIN2, MAPK11, SKAP1, CHAD, LRRC32, MYOZ1, TOMM40L, SLC51A, MRLN, TRMT10A,
KLHDC9, GALNT15, TMEM132D, SOX30, FNDC1, SLC8A3, NGF, NPPA, SERPIND1, ANGPTL3, ATP6V0A4, STARD5, ZBED6, KTN1, EMC7, MAD2L1, MYADM, METTL24, SIT1, PROX1, MAPT, ANO7, ZNF641, RIPOR1, GALNS,
ATXN7L3, PPIL6, VPS8, ARL10, STPG2, PPM1M, WSCD2, HARBI1, RHOBTB3, ACTR6, HYKK, LXN, RBM27, CCDC80, ZNF382, CYCS, NDUFB3, ZNF226, SLC39A10, ADCY3, C15orf61, MEIOC, KLF7, KLHL5, MPHOSPH9,
ZNF12, SNX5, DCHS1, CACNA1E, INPP5D, RUFY2, METRN, TAF1B, ID3, POMT1, EMC8, SEPTIN2, PPP1R1A, NHLRC3, SULT1A1, STX2, RILPL2, RAP1GAP, PTPRN2, FBF1, CCDC120, CCDC148, IFNGR1, PRKRA, TASOR2,
B3GNT5, IDH1, CHCHD7, SYNC, MRPL2, TMEM140, PTK2B, STMN3

Decreased expression (142):
- POFUT2 (protein O-fucosyltransferase 2)
- KLRB1 (killer cell lectin like receptor B1)
- PLAAT1 (phospholipase A and acyltransferase 1)
- METTL22 (methyltransferase 22, Kin17 lysine)
- HESX1 (HESX homeobox 1)
- TAC4 (tachykinin precursor 4)
- VPS11 (VPS11 core subunit of CORVET and HOPS complexes)
- AKR1E2 (aldo-keto reductase family 1 member E2)
- SRR (serine racemase)
- HNF4G (hepatocyte nuclear factor 4 gamma)
- PAOX (polyamine oxidase)
- SCRN2 (secernin 2)
- CCDC200 (coiled-coil domain containing 200)
- ACSS3 (acyl-CoA synthetase short chain family member 3)
- ZNF488 (zinc finger protein 488)
- ELF3 (E74 like ETS transcription factor 3)
- LEAP2 (liver enriched antimicrobial peptide 2)
- SLC1A4 (solute carrier family 1 member 4)
- HACD4 (3-hydroxyacyl-CoA dehydratase 4)
- PTPRN (protein tyrosine phosphatase receptor type N)
- MMRN2 (multimerin 2)
- CC2D1B (coiled-coil and C2 domain containing 1B)
- AJAP1 (adherens junctions associated protein 1)
- NLRP2 (NLR family pyrin domain containing 2)
- ADRA1D (adrenoceptor alpha 1D)
- C1orf74 (chromosome 1 open reading frame 74)
- FKBP2 (FKBP prolyl isomerase 2)
- ZBTB24 (zinc finger and BTB domain containing 24)
- MOAP1 (modulator of apoptosis 1)
- RBM11 (RNA binding motif protein 11)
- HTR6 (5-hydroxytryptamine receptor 6)
- UNC13D (unc-13 homolog D)
- HYAL1 (hyaluronidase 1)
- ZNF853 (zinc finger protein 853)
- MSS51 (MSS51 mitochondrial translational activator)
- CATSPER4 (cation channel sperm associated 4)
- ZNF184 (zinc finger protein 184)
- TNFAIP3 (TNF alpha induced protein 3)
- PGLYRP1 (peptidoglycan recognition protein 1)
- GDA (guanine deaminase)
- KIF25 (kinesin family member 25)
- ESRP2 (epithelial splicing regulatory protein 2)
- PMP22 (peripheral myelin protein 22)
- CAPN3 (calpain 3)
- NGFR (nerve growth factor receptor)
- EXD1 (exonuclease 3'-5' domain containing 1)
- C19orf18 (chromosome 19 open reading frame 18)
- SCML1 (Scm polycomb group protein like 1)
- NFIC (nuclear factor I C)
- CFD (complement factor D)
- NTMT2 (N-terminal Xaa-Pro-Lys N-methyltransferase 2)
- PLAC8 (placenta associated 8)
- VWA1 (von Willebrand factor A domain containing 1)
- IRF7 (interferon regulatory factor 7)
- ZGLP1 (zinc finger GATA like protein 1)
- TMOD1 (tropomodulin 1)
- ZNF513 (zinc finger protein 513)
- GALNTL6 (polypeptide N-acetylgalactosaminyltransferase like 6)
- EVI2B (ecotropic viral integration site 2B)
- KANK3 (KN motif and ankyrin repeat domains 3)
- C19orf44 (chromosome 19 open reading frame 44)
- DPEP3 (dipeptidase 3)
- TMEM87B (transmembrane protein 87B)
- PLEKHM3 (pleckstrin homology domain containing M3)
- GSDMD (gasdermin D)
- NFKB2 (nuclear factor kappa B subunit 2)
- YPEL2 (yippee like 2)
- MGLL (monoglyceride lipase)
- APC2 (APC regulator of Wnt signaling pathway 2)
- DEF6 (DEF6 guanine nucleotide exchange factor)
- ZUP1 (zinc finger containing ubiquitin peptidase 1)
- MAP4K4 (mitogen-activated protein kinase kinase kinase kinase 4)
- GCAT (glycine C-acetyltransferase)
- DNAAF11 (dynein axonemal assembly factor 11)
- BMP6 (bone morphogenetic protein 6)
- ZNF692 (zinc finger protein 692)
- CHD1L (chromodomain helicase DNA binding protein 1 like)
- GCNT1 (glucosaminyl (N-acetyl) transferase 1)
- USP14 (ubiquitin specific peptidase 14)
- USHBP1 (USH1 protein network component harmonin binding protein 1)
- CERS5 (ceramide synthase 5)
- SEMA6C (semaphorin 6C)
- SIRT7 (sirtuin 7)
- HSPA1A (heat shock protein family A (Hsp70) member 1A)
- NIPSNAP2 (nipsnap homolog 2)
- KLHL13 (kelch like family member 13)
- AP2A2 (adaptor related protein complex 2 subunit alpha 2)
- GRM4 (glutamate metabotropic receptor 4)
- CAMK2G (calcium/calmodulin dependent protein kinase II gamma)
- PIAS3 (protein inhibitor of activated STAT 3)
- SNN (stannin)
- STX17 (syntaxin 17)
- ROR2 (ROR family WNT receptor 2)
- KCTD15 (potassium channel tetramerization domain containing 15)
- LCA5 (lebercilin LCA5)
- SLC26A11 (solute carrier family 26 member 11)
- DLD (dihydrolipoamide dehydrogenase)
- TFAP4 (transcription factor AP-4)
- PIGS (phosphatidylinositol glycan anchor biosynthesis class S)
- DGCR2 (DiGeorge syndrome critical region gene 2)
- DYNC2I2 (dynein 2 intermediate chain 2)
- RNPEP (arginyl aminopeptidase)
- ENOPH1 (enolase-phosphatase 1)
- FN3K (fructosamine 3 kinase)
- AK9 (adenylate kinase 9)
- TIPE3 (TNF alpha induced protein 8 like 3)
- MEF2B (myocyte enhancer factor 2B)
- CMC1 (C-X9-C motif containing 1)
- EMC4 (ER membrane protein complex subunit 4)
- SPATA7 (spermatogenesis associated 7)
- ANKRD17 (ankyrin repeat domain 17)
- MFSD2A (MFSD2 lysolipid transporter A, lysophospholipid)
- NSMAF (neutral sphingomyelinase activation associated factor)
- UEVLD (UEV and lactate/malate dehyrogenase domains)
- MCPH1 (microcephalin 1)
- ERCC1 (ERCC excision repair 1, endonuclease non-catalytic subunit)
- PPME1 (protein phosphatase methylesterase 1)
- FGF19 (fibroblast growth factor 19)
- ATF7IP (activating transcription factor 7 interacting protein)
- ZNF169 (zinc finger protein 169)
- TMEM185A (transmembrane protein 185A)
- ZFHX2 (zinc finger homeobox 2)
- HIPK1 (homeodomain interacting protein kinase 1)
- CDH13 (cadherin 13)
- C3orf18 (chromosome 3 open reading frame 18)
- PLCD3 (phospholipase C delta 3)
- CFAP300 (cilia and flagella associated protein 300)
- RNF122 (ring finger protein 122)
- KBTBD11 (kelch repeat and BTB domain containing 11)
- TRPM6 (transient receptor potential cation channel subfamily M member 6)
- REEP4 (receptor accessory protein 4)
- SACK1B (scaffolding CK1 anchoring protein B)
- LIMA1 (LIM domain and actin binding 1)
- COLGALT2 (collagen beta(1-O)galactosyltransferase 2)
- RASAL1 (RAS protein activator like 1)
- BRF2 (BRF2 general transcription factor IIIB subunit)
- ICAM1 (intercellular adhesion molecule 1)
- FLNC (filamin C)
- CASP3 (caspase 3)
- USP1 (ubiquitin specific peptidase 1)
- SF3B6 (splicing factor 3b subunit 6)
- ZNF850 (zinc finger protein 850)
